# ZNF750 KD HUMAN GSE38039 CREEDSID GENE 2704 DOWN

Organism: Homo sapiens
Source: ChEA3 benchmark signatures
Content: genes that go down after a single transcription factor is knocked out, knocked down or overexpressed (GEO study)

Genes (325):
ACTN1, ADCY3, ALPG, ALPP, ANLN, APOBEC3B, ARHGAP11A, ARHGAP11B, ARPC1B, ARSJ, ASB9, ASF1B, ASPM, ATAD2, ATAD5, AUNIP, AURKA, AURKB, AZGP1, BAMBI, BIRC3, BIRC5, BLM, BRCA1, BRCA2,
BRI3BP, BRIP1, BUB1, BUB1B, C3, C5, CAD, CAVIN3, CBX5, CCNA2, CCNB1, CCNB2, CCNE2, CCNF, CDC20, CDC23, CDC25A, CDC25B, CDC25C, CDC45, CDC6, CDC7, CDCA2, CDCA3, CDCA4,
CDCA5, CDCA7, CDCA7L, CDCA8, CDK1, CDK2, CDKN3, CDT1, CENPE, CENPF, CENPH, CENPI, CENPK, CENPM, CENPO, CEP128, CEP55, CHAF1A, CHAF1B, CHEK1, CHML, CIP2A, CIT, CKAP2L, CKS2,
CLDN8, CLN6, CLSPN, CMSS1, CMTM7, COTL1, CXCL1, CXCL6, CXCL8, DCTPP1, DDIAS, DDX11, DDX12P, DEPDC1, DEPDC1B, DHFR, DIAPH3, DLGAP5, DNA2, DNMT1, DSCC1, DTL, DUSP6, DYNC2I2, E2F2,
E2F7, EGR1, ELOVL5, ELOVL6, EME1, ENC1, ERCC6L, ESCO2, ESPL1, EXO1, EZH2, FADS1, FAM111B, FANCA, FANCB, FANCC, FANCD2, FANCI, FASN, FBXO5, FEN1, FLNA, FOXM1, FREM2, FST,
FUS, GABRP, GADD45A, GEN1, GINS1, GINS2, GINS4, GJC1, GLB1L2, GMNN, GOLM1, GPAT3, GREB1L, H1-1, H1-5, H2AC12, H2AC15, H2AC21, H2AC4, H2AX, H2BC14, H2BC9, H3C1, H3C11, H3C12,
H3C13, H3C2, H3C7, H3C8, HAS2, HASPIN, HELLS, HJURP, HMGB2, HMMR, IFITM3, IQGAP3, IRS1, ITGB3BP, KCNJ6, KIAA0040, KIF11, KIF14, KIF15, KIF18A, KIF20B, KIF23, KIF2C, KIF4A, KIFC1,
KNL1, KNTC1, KRT8, LDLR, LHFPL1, LIG1, LINC00472, LIPG, LMNB1, LMNB2, LXN, LY6E, MAD2L1, MASTL, MCM10, MCM2, MCM3, MCM4, MCM5, MCM6, MCM7, MCM8, MCUB, MELK, MIR622,
MKI67, MMP12, MMP7, MND1, MNS1, MT1E, MT1F, MTFR2, MYBL2, NASP, NCAPD2, NCAPD3, NCAPG2, NCAPH, NDC80, NEIL3, NEK2, NRM, NSD2, NUF2, NUSAP1, OIP5, ORC1, ORC6, OTUD7A,
PBK, PCLAF, PCNA, PEG10, PHF19, PHGDH, PIMREG, PKMYT1, PLAUR, PLK1, PLK4, POLA2, POLD1, POLD2, POLE, POLE2, POLQ, PRC1, PRIM1, PRPS1, PRR11, PSAT1, PSMC3IP, PTGS2, PTHLH,
PTTG1, RAD51, RAD51AP1, RAD54L, RBL1, RCBTB1, RFC2, RFC3, RFC4, RFC5, RFXANK, RNASEH2A, RRM2, RUMY1, RUMY4, SACK1D, SFXN2, SGCB, SGO1, SHCBP1, SKA1, SKA2, SKA3, SLC20A1, SLC26A9,
SLC29A1, SLC39A8, SLC43A3, SLC7A5, SLFN11, SMC4, SNORD25, SNORD52, SNRPA, SPAG5, SPC24, SPC25, SPON2, ST6GAL1, STIL, STMN1, SUV39H1, TACC3, TCF19, TGIF2, THBS1, TICRR, TIMELESS, TIPIN, TK1,
TMEM97, TMOD1, TMPO, TNFRSF12A, TOP2A, TP53, TPX2, TRIP13, TTK, TUBB, TUBB4B, TUBG1, UBASH3B, UBD, UBE2C, UBE2T, UGT8, UHRF1, WARS1, WDHD1, WDR76, XRCC2, ZGRF1, ZNF367, ZWINT
